Organism: Homo sapiens
Source: Harmonizome dataset CMAP Signatures of Differentially Expressed Genes for Small Molecules
Set type: small molecule perturbation
Association: gene-small molecule associations by differential expression of gene following small molecule perturbation
Measurement: gene expression by microarray

Increased expression (100):
ZDHHC14, MATN1, WNT10B, HOXA10, SNX13, LAMB4, ARAP1, WIZ, GK, H3C6, SEMA6D, EPM2A, OGFR, TPM2, CEP162, RUFY3, PRKCB, SMPD1, TBXA2R, ART1, MARK2, AKAP5, FUT7, DNAJC4, MYOF,
PIK3R5, MRPL41, ECE1, KCNS1, TUBB7P, VAC14, MYOC, KERA, APOBEC2, MEF2C, SERHL2, NPTXR, CERS4, CA4, ADORA1, PDHA2, PLA2G2A, KEL, SAMD9, CES1, ATP10B, SPON2, GRIK5, HSF1, AKR1B10,
STK16, F13A1, COX6A2, MUC3B, FOXO4, BICDL1, KLHL3, ARNT, MUC5AC, LOXL2, RBM17, TEF, A4GALT, HTR1E, TM4SF1, PPP5C, PIK3CD, CD52, FGFR2, MID1, GFER, NIPSNAP3B, TP53I11, CD101, SFRP4,
GM2A, LENEP, GJD2, CDH11, NOVA2, MAP4K2, SLC7A1, RPL23AP53, GSTP1, MNMIP1, DYNC1LI2, BDKRB2, FHL1, IL2RB, NFATC4, ERP44, HNMT, TJAP1, DNAH17, SFTPB, FRZB, SMG7-AS1, TBX6, ADGRA2, ITGB3

Decreased expression (98):
- ACADS (acyl-CoA dehydrogenase short chain)
- AFF4 (ALF transcription elongation factor 4)
- ALOX15 (arachidonate 15-lipoxygenase)
- ALPK1 (alpha kinase 1)
- AP1S1 (adaptor related protein complex 1 subunit sigma 1)
- ARID3B (AT-rich interaction domain 3B)
- BCL11B (BCL11 transcription factor B)
- BCORL1 (BCL6 corepressor like 1)
- BMP15 (bone morphogenetic protein 15)
- C1orf105 (chromosome 1 open reading frame 105)
- CATSPERZ (catsper channel auxiliary subunit zeta)
- CCDC9 (coiled-coil domain containing 9)
- CCNK (cyclin K)
- CDADC1 (cytidine and dCMP deaminase domain containing 1)
- CGA (glycoprotein hormones, alpha polypeptide)
- CIC (capicua transcriptional repressor)
- CLIP4 (CAP-Gly domain containing linker protein family member 4)
- DNAJA4 (DnaJ heat shock protein family (Hsp40) member A4)
- DPY19L1P1 (DPY19L1 pseudogene 1)
- DYSF (dysferlin)
- EGLN2 (egl-9 family hypoxia inducible factor 2)
- EPHX2 (epoxide hydrolase 2)
- ERCC6 (ERCC excision repair 6, chromatin remodeling factor)
- FAM131A (family with sequence similarity 131 member A)
- FAM184A (family with sequence similarity 184 member A)
- FLJ11710
- GABRB2 (gamma-aminobutyric acid type A receptor subunit beta2)
- GAREM1 (GRB2 associated regulator of MAPK1 subtype 1)
- GCHFR (GTP cyclohydrolase I feedback regulator)
- GLCE (glucuronic acid epimerase)
- GMPR (guanosine monophosphate reductase)
- GPR143 (G protein-coupled receptor 143)
- GPR21 (G protein-coupled receptor 21)
- GPR27 (G protein-coupled receptor 27)
- GPRIN2 (G protein regulated inducer of neurite outgrowth 2)
- H4C6 (H4 clustered histone 6)
- HNRNPA3P1 (heterogeneous nuclear ribonucleoprotein A3 pseudogene 1)
- HYAL1 (hyaluronidase 1)
- IDI2-AS1 (IDI2 antisense RNA 1)
- IFT54 (intraflagellar transport 54)
- IMPACT (impact RWD domain protein)
- IQSEC2 (IQ motif and Sec7 domain ArfGEF 2)
- IRF6 (interferon regulatory factor 6)
- JHY (junctional cadherin complex regulator)
- KCNK12 (potassium two pore domain channel subfamily K member 12)
- KIT (KIT proto-oncogene, receptor tyrosine kinase)
- KREMEN2 (kringle containing transmembrane protein 2)
- LAIR2 (leukocyte associated immunoglobulin like receptor 2)
- LHX6 (LIM homeobox 6)
- LINC03124 (long independently transcribed non-coding RNA 3124)
- LZTS3 (leucine zipper tumor suppressor family member 3)
- MBNL3 (muscleblind like splicing regulator 3)
- MITF (melanocyte inducing transcription factor)
- MTCL1 (microtubule crosslinking factor 1)
- NACA2 (nascent polypeptide associated complex subunit alpha 2)
- NDUFAF7 (NADH:ubiquinone oxidoreductase complex assembly factor 7)
- NIPAL2 (NIPA like domain containing 2)
- NOS1AP (nitric oxide synthase 1 adaptor protein)
- NT5DC3 (5'-nucleotidase domain containing 3)
- NXPE3 (neurexophilin and PC-esterase domain family member 3)
- ODF2 (outer dense fiber of sperm tails 2)
- OR7E156P (olfactory receptor family 7 subfamily E member 156 pseudogene)
- PHEX (phosphate regulating endopeptidase X-linked)
- PIGN (phosphatidylinositol glycan anchor biosynthesis class N)
- PODNL1 (podocan like 1)
- PPP2R3B (protein phosphatase 2 regulatory subunit B''beta)
- PTPRCAP (protein tyrosine phosphatase receptor type C associated protein)
- RASAL1 (RAS protein activator like 1)
- RGP1 (RGP1 partner of RAB6A GEF complex)
- RPL23AP32 (ribosomal protein L23a pseudogene 32)
- SCGB2A2 (secretoglobin family 2A member 2)
- SCN1B (sodium voltage-gated channel beta subunit 1)
- SH3TC1 (SH3 domain and tetratricopeptide repeats 1)
- SLC52A1 (solute carrier family 52 member 1)
- SLC5A5 (solute carrier family 5 member 5)
- SMIM14 (small integral membrane protein 14)
- STEEP1 (STING1 ER exit protein 1)
- STIM1 (stromal interaction molecule 1)
- TAB1 (TGF-beta activated kinase 1 (MAP3K7) binding protein 1)
- TBC1D19 (TBC1 domain family member 19)
- TBC1D2 (TBC1 domain family member 2)
- TBL1XR1 (TBL1X/Y related 1)
- TH (tyrosine hydroxylase)
- TMPRSS4 (transmembrane serine protease 4)
- TMSB15A (thymosin beta 15A)
- TRIM36 (tripartite motif containing 36)
- TRMT2A (tRNA methyltransferase 2A)
- TUBA3D (tubulin alpha 3d)
- VPS50 (VPS50 subunit of EARP/GARPII complex)
- WDR33 (WD repeat domain 33)
- XDH (xanthine dehydrogenase)
- ZBTB22 (zinc finger and BTB domain containing 22)
- ZBTB6 (zinc finger and BTB domain containing 6)
- ZFHX4 (zinc finger homeobox 4)
- ZMAT5 (zinc finger matrin-type 5)
- ZNF230 (zinc finger protein 230)
- ZNF446 (zinc finger protein 446)
- ZSCAN26 (zinc finger and SCAN domain containing 26)

Gene set: Prestwick-860-3378
